Organism: Homo sapiens
Source: Enrichr library RNAseq Automatic GEO Signatures Human
Set type: genes differentially expressed between conditions of a GEO RNA-seq study

Up-regulated or higher (250):
AARS1, ABCC2, ABHD4, AC112229.1, ACACB, ACAD11, ACBD3, ACSL5, ACTA2, ADAMTS12, ADCY7, ADHFE1, ADNP2, ADO, ALAS2, ALPK2, ANKRD50, ANXA1, ANXA4, AOC2, AP003419.11, APH1B, APOL2, APPBP2, ARG2,
ARID4A, ARPC4-TTLL3, ASAP3, ATP8B3, AXL, BTG2, BTN3A3, C4BPB, CANX, CAT, CCDC137, CCDC186, CDCA3, CDHR4, CDKN1A, CEP152, CEP164, CEP55, CEP70, CEP85, CH17-472G23.4, CIT, CMTR2, CNTRL, COL4A6,
COPA, COPG1, CSTB, CTSC, DCAF4L2, DCUN1D4, DDB2, DDX60L, DENND3, DIP2A, DNAJB4, DNMBP, DNMT3B, DUSP13B, DUSP2, DYNLL2, ECE1, EGF, EIF4EBP2, ERAP1, ERCC6, EXOC8, FAM24B, FAT4, FBXL12,
FBXO10, FBXO30, FBXO34, FDXR, FEM1B, FGFR1OP2, FLYWCH1, GAS6, GDF15, GGT1, GLCE, GMFB, GMPPA, GNG12, GOLM2, GPNMB, GREB1, GREB1L, GRIN2C, GSDMB, GTF2A1, HECW1, HHIPL2, HLTF, HMGN4,
ID3, IER5, IQGAP3, ITPR1, JAK1, JKAMP, KATNBL1, KCTD7, KIAA0930, KIAA1217, KIAA1958, KIF20A, KLF6, KRABD5, KSR1, LAMB1, LAMB2, LAMB3, LOC102724560, LTB4R, MAGEA2, MAGED2, MAML2, MAP2, MDK,
ME1, MEAK7, MED8, MMP12, MOCOS, MPP7, MRPL17, MRPL46, MTREX, MUM1, MXD4, NADSYN1, NAGK, NAV2, NCAM2, NEURL1B, NPLOC4, NT5E, NTPCR, NUDT7, NUFIP2, NUMBL, ODF2, OR2B6, P3H1,
PANX2, PCID2, PCK2, PCYT1A, PCYT2, PDK4, PIMREG, PIP5KL1, PIR, PLCXD2, POGLUT3, PPM1L, PPP2CB, PRSS53, PSMG3, PTP4A1, PTTG1, PURA, PYGO2, RAB33B, RAP2C, RAPGEFL1, RASA4B, RASSF9, RIMS3,
RNF217, RP11-343C2.11, RP11-96C23.11, RPL22L1, RPS6KC1, RSKR, RTL8C, RUMY3, SCPEP1, SDC4, SEC22B, SEC24D, SELENBP1, SEPTIN2, SERPINE2, SESN3, SH3BGRL, SH3RF2, SHC1, SIPA1L1, SIPA1L2, SKIC3, SLFN5, SMTN, SNX3,
SOCS5, SOCS6, SPEG, SPIN4, STARD13, STARD5, STAT1, STX16, TBC1D2B, TBX19, TENT5C, TEX19, TGOLN2, TLR6, TMEM65, TOM1L2, TP53INP1, TRANK1, TRIM34, TRIM5, TRIM66, TRIP10, TSC22D2, TSPYL2, TTLL7,
UFM1, USP25, VAMP4, VCL, VCPIP1, VWCE, WDFY2, WDR19, WWC2, YJEFN3, ZBTB34, ZBTB39, ZBTB41, ZCCHC3, ZFYVE1, ZKSCAN1, ZNF217, ZNF224, ZNF226, ZNF280C, ZNF550, ZNF600, ZNF830, ZNF841, ZSWIM6

Down-regulated or lower (250):
A2M, ABCA17P, AC009299.4, AC010970.2, AC024937.6, AC064850.4, AC090945.1, AC156455.2, ACAP1, ACHE, ADAM32, AGO2, ALPP, AMIGO1, ANKRD30BL, ANXA8, AP000769.1, APOM, ARHGAP30, ARL17B, ATOH7, AURKAP1, B3GALT6, BCCIP, BTBD19,
BX004987.1, C11orf71, C1QTNF6, C2orf15, C3, C4BPA, CALN1, CARNS1, CBY3, CCDC200, CCT6A3P, CD226, CD300E, CDC27, CDC27P1, CECR7, CEP164P1, CFAP276, CFAP52, CFI, CHML, CLDN4, CRACR2B, CSPG4P11, CT83,
CTAGE7P, CTC-360J11.4, CTC-559E9.6, CTD-2311M21.2, CTD-3088G3.8, DEGS1, DIO2, DNAJB7, DNAJC30, DOCK3, DPH2, DPM3, DUSP28, DYNLT2, EMC3-AS1, EPM2AIP1, EPN3, EXOSC6, EYA3, FAM120C, FAM186B, FAM241A, FAM27E3, FCRLB, FLRT1,
FSD2, FTO, GABRA2, GATC, GDF11, GNG10, GON7, GPD1, GPIHBP1, GPT, HLA-DQA1, HMCN2, HNRNPA1P16, HNRNPA1P33, HOXB13, HPDL, HTR7P1, IFITM1, IFITM3, IL3RA, INHA, INMT, ISLR2, JRK, KDELR1,
KLHL31, KRT18P5, KSR2, LCLAT1, LIPE, LST1, LXN, MAGIX, MAT2A, MC2R, MECOM, MED16, METRN, MGAT4C, MIPEP, MTHFD2L, MTRF1L, MTRFR, MXRA8, NAALADL2, NAV3, NDP, NDRG4, NEU1, NIBAN3,
NLRC5, NRN1, NRP1, NTN3, OSMR, PA2G4P4, PARP8, PCSK5, PELI3, PEX11G, PGBD4, PIGW, PLD4, PLEKHA6, PLPP6, PNN, POLR1HASP, PPP1R27, PPP1R3E, PRCD, PRRG2, PRSS12, PSMG4, PTPRZ1, PZP,
RANBP3L, RCAN1, RCC1, RFX2, RGS17, RNF150, RP11-111M22.2, RP11-141C7.3, RP11-216M21.1, RP11-424C20.2, RP11-43F13.1, RP11-452D2.2, RP11-496H1.1, RP11-546B8.6, RP11-573D15.1, RP11-822E23.6, RP13-492C18.2, RP3-449O17.1, RP3-461F17.3, RP5-1056L3.3, RP5-1065J22.4, RPS2P32, SACK1A, SBK1, SCN2B,
SCUBE3, SEPTIN1, SERHL2, SFXN2, SH3YL1, SLC12A2, SLC16A6, SLC16A6P1, SLC1A3, SLC22A23, SLC27A5, SLC9A5, SP7, SPNS2, SPP2, SPRYD4, SRGAP1, SRRM4, SSTR2, ST3GAL2, ST6GAL1, STAG3L1, STEAP4, STK11, STOM,
STPG3, SYT15, TAS2R63P, TBC1D10C, TCAIM, TCF21, TEX2, TEX35, TGFBR1, THAP6, TIGD1, TIGD5, TMC4, TMEM107, TMEM150A, TMEM182, TMEM212, TMEM33, TMEM91, TMEM97, TPTEP1, TRIM17, TRIM52, TTYH1, TULP1,
UQCC5, VMP1, VTN, WRAP53, XRCC2, YY2, ZBED10P, ZBED8, ZBTB12, ZBTB26, ZBTB32, ZNF169, ZNF207, ZNF271P, ZNF324, ZNF33B, ZNF398, ZNF446, ZNF506, ZNF511-PRAP1, ZNF519, ZNF580, ZNF771, ZNF783, ZNF789

Set: Hmtr4 Creating Balanced Pools GSE77639 1
Study: GSE77639
